Erg Xenografts Molecule Yk-4-279 GSE86387 1
Homo sapiens, Enrichr library RNAseq Automatic GEO Signatures Human

Study: GSE86387
Set type: genes differentially expressed between conditions of a GEO RNA-seq study

Up-regulated or higher (250):
BOLA2B, MESP1, FKBP5, BSCL2, C1orf226, HELZ2, RP13-33H18.1, MSMO1, ACP1, MSX2, PCYT2, TIGIT, PMEPA1, JUND, TMEM141, CMC2, LAMTOR5, HSH2D, COPE, SELENOO, MOAP1, CD300LG, PARP12, H2AC18, MVD,
SREBF1, DCXR, TTC39C, GAN, GCAT, CIB1, NDUFS5, TSPYL2, INSIG1, ISOC2, BAIAP2, GIPC1, NLRP8, TBC1D8, SMIM24, PPP4C, AC002398.9, GLUD1, EMD, C2CD4D, IQUB, RPL13AP5, RP11-270M14.1, TMEM126A, STARD10,
RPL9P7, HMGCS1, CBS, FTLP14, ABHD11, FKBP8, MICAL2, RP11-109N23.6, CACNA1D, DHCR7, MRPL40, SCD, SERINC2, CTBP2, ZNF653, TOMM7, TRAPPC2B, RPL3P4, FASN, RPS4XP22, TACC2, UQCR10, SOCS1, BHLHA15, CH507-42P11.8,
ZFAND2A, ARL11, MARCKSL1P2, PSMC1P5, NDUFV3, RPL24P2, TMEM63A, GLMN, JPT1, VEGFA, DNAJB1, SLC2A4, ALG14, EFTUD2, EMC7, DDT, BCAP31, SLC25A18, PET117, NR4A2, RRP7BP, TPRKB, ETS2, AGR3, SNRPB,
IFRD1, PMS2P2, MTND1P23, ISG20, ARHGDIA, C22orf42, ZNF513, TUBB8P7, DUS1L, SAT2, MORC2, PEX10, AZGP1, QDPR, MNX1, UQCRQ, CENPN, YJU2B, RPL12P16, TACSTD2, ZNF256, SETD4, CHPF2, ELOB, MAN2B1,
KRT14, KLF15, RPL18, TECPR1, NBL1, NRL, RFPL2, PML, SMDT1, ARMC12, EDF1, NDUFA11, C18orf32, PAPPA2, PRKD2, RNF181, ATP5MK, STRA13, SENP3-EIF4A1, PRELID1P1, FBXO31, NSMCE4A, TMEM18, NFYB, LPGAT1,
NDUFA13, LECT2, TSPO, CORO1B, RPL19, ZC3HAV1, CYP51A1, GNL2, YJU2, TBC1D16, PQBP1, GBF1, ARFIP2, LSS, JADE1, NDUFAF5, SMIM1, SACK1F, EIF3I, ZFR2, RP11-2C24.9, SNTA1, CCDC57, RDH11, RP11-889L3.4,
SCNN1G, NAA38, RPS6KB2, PDE9A, COX6B1, GPT2, AP2S1, NMB, FAU, CREB3L1, IRAK1, RRP7A, PTRHD1, LLNLF-173C4.2, RPSAP70, SRP14, HES4, EMC4, AC129778.2, ALKBH7, CST3, H2AC20, C14orf39, NDUFA3, UBL5,
PARVB, R3HDM4, KXD1, DEDD2, MTMR7, SERHL2, HADHAP1, AKR7A3, GOT2, HNF4A, PMS2P5, TUBA3E, KRT8, CACNB1, PGAP6, ISG15, RPL23, BCL7C, ANKRD30BL, RP11-531F16.3, RBM3, WHAMM, RAB1B, AP003419.11, ITIH5,
GNMT, MICOS13, CGA, RHBDD2, EVA1C, IDH3G, RPL12P1, ASAH1, AC144530.1, PXN, CTD-2192J16.22, CCDC170, PSME4, ATMIN, SYT14, CBR3, SMC1B, GNB2, TXNDC17, TRPM4, TOB2, SS18L2, PARL, GCSH, SNTG1

Down-regulated or lower (250):
UBBP4, COL3A1, TMPRSS11BNL, TEK, UBE2L4, NPM1P50, AXL, NCF4, PRKCB, TLR6, MFAP4, COL12A1, RP11-12A20.7, PGAM1P2, DES, AC009060.2, LRIT3, INHBA, FAM3C2P, MYH3, FILIP1L, RP11-829H16.2, RP11-759L5.2, ACTG1P9, ZNF774,
PSPH, POTEKP, NUDT4B, NPTN, RP11-305L7.5, RASGRF1, AC008746.5, COL11A1, HSP90B2P, COX6CP10, COL5A1, CSNK2A3, AC002429.5, UBBP1, CXCR6, AC005154.8, TUBAP2, IGFBP5, PHB1P19, AC092573.2, ITGB1P1, COL10A1, ANP32AP1, ATM, AC004383.3,
IGDCC3, NCKAP1L, CCDC80, ALDOAP1, NCAM1, PFN1P8, COL1A1, PKMP1, MEIS1, SOCS3, NPM1P9, HERC2P7, TMIGD2, NUDT4P2, EIF1P7, CPXM2, RP11-567G24.1, RPL34P33, NCF2, SLAMF7, KRT36, EEF1DP3, PDIA3P1, KLHDC8A, RPL7AP60,
EXOC3L4, ARHGEF15, PABPC3, RP1-241P17.4, TRHDE, HSP90AA6P, HSPA1L, GLYATL1P4, SULF1, BGN, ATP5F1BP1, HSP90AB3P, RPL7AP38, SGO2, TMOD4, GAPDHP51, EEF1DP5, RP11-350J20.9, ACTA1, TNNC2, CLIC6, SPARC, SLC5A3, AC026348.1, PODN,
ALDOAP2, HMGA2, VCAN, IFFO1, MEX3B, TUBB4BP7, THY1, GSTM1, FOXN2, AC104076.2, TRDN, BTF3P9, ADAMTS2, NPM1P43, RP11-481K9.4, SLC5A12, RP11-334L9.1, ACTBP2, SSTR1, ARHGAP31, LA16C-3G11.7, PDZD9, RP11-452D2.2, GAPDHP63, AC091654.7,
PFN1P10, RPS4XP17, COL1A2, RPS15AP10, DOCK2, PFN1P11, POSTN, THBS2, BACH2, VN1R108P, PCDH7, CXCL14, NPM1P37, TXNIP, HMMR, FST, PSTPIP1, SIGLEC11, FSBP, SLC25A5P5, MYH16, BRCA1, C1QTNF6, FBN1, FTH1P5,
ZEB1, ATP6V0D2, GATM, HINT1P2, CD34, HIC1, COL4A1, DDX11L1, DYNLL1P3, ACTG2, CNN1, RPSAP25, GAPDHP29, PIANP, ACKR2, CTC-512J14.7, CFL1P4, ACTG1P21, FTH1P2, GAPDHP44, IGIP, BEST2, DOC2GP, PKLR, SVIL2P,
SERPINE1, ASPN, MMP2, CILP, CH17-478G19.2, EEF1A1P12, MSANTD3-TMEFF1, ACTG1P17, GVINP1, TNFSF15, OLFML2B, SERPINH1P1, CDC42P6, TIMP3, NBEAL1, PSAPL1, FTH1P16, CLIC1P1, CTD-2313D3.1, HSPA8P14, RP11-39C10.1, HLA-DQA1, RP11-755J8.1, ATP1B2, MYL6P2,
AC113404.1, CCDC198, CAV1, HLA-DRB8, RGS5, ACTBP11, SPI1, NFKB1, PRICKLE1, RP11-451J24.1, RP11-44N17.1, RP11-440K22.1, RP4-682C21.2, GJA9, RDX, EIF2S2P4, GOLGA2P11, ACAN, APOF, WIPF1, CCN2, NMNAT1, CR1, ANKHD1-EIF4EBP3, PRKXP1,
EIF4A1P10, GNGT1, SCHIP1, EIF4A1P6, COL5A2, THBS4, LHX4, ZEB2, RPL12P21, KDR, RP11-543B16.2, SCAI, NEURL3, PTCH1, KLF10, SPATA2P1, RPLP1P11, GAPDHP65, SLC52A1, RP11-7D5.2, CTC-260E6.2, HACD2, RP11-92C4.4, LST1, ACTBL2
